# niridazole

Organism: Homo sapiens
Source: DSigDB
Evidence: expression signature from Connectivity Map microarrays

Up in HL60 cells (2):
- LINC00273 (long independently transcribed non-coding RNA 273)
- SLC16A3 (solute carrier family 16 member 3)
